Organism: Homo sapiens
Source: Harmonizome dataset LINCS L1000 CMAP Signatures of Differentially Expressed Genes for Small Molecules
Set type: small molecule perturbation
Association: gene-small molecule associations by differential expression of gene following small molecule perturbation
Measurement: gene expression by L1000 assay

Increased expression (65):
NIBAN1, SGK1, H2AC8, CSRP2, AQP1, NR4A1, GRIA2, H2BC5, ALDH1A3, TSPAN7, GPX3, TXNL4B, SERPING1, DNAJB1, JUNB, ATF3, EGR1, 1060P11.3, THBS4, PTGER4, SFRP4, IER2, CDKN1A, NRCAM, AKR1C2,
HSPA6, FOSB, CENPU, CHI3L1, H2BC8, SPARCL1, BAMBI, SLC22A4, IGFBP5, ZFP36, HERC6, SIK1, COL15A1, GADD45B, CDC50B, CSGALNACT1, TPD52L1, CYP1B1, POLG2, FOS, ADGRE5, BMP7, TENT5A, FHL1, KYNU,
HBB, RASA4, NR4A2, IER5, REEP1, CADM1, KLF4, NTRK2, DUSP1, APOLD1, TMEM255A, PTGDS, PRSS21, AKR1C3, SERPINA3

Decreased expression (25):
AZGP1 CAP1 CD24 CDC20 CRABP2 CXCL14 DDX3Y DHCR24 EIF1AY ENC1 FCGBP LPCAT1 MXRA7 MYC NFKBIA NRIP1 NXN PLCXD1 PROM1 RNASE1 RPS11 SCNN1A TMEM45A TOX3 TPM4

Gene set: BRD-K09854848_-666_HEPG2_6.0_h_10.0_um
